# AA-70-DH87_10uM

Organism: Homo sapiens
Source: Harmonizome dataset NIBR DRUG-seq U2OS MoA Box Gene Expression Profiles
Set type: drug perturbation
Association: gene-drug perturbation associations by differential expression of gene following drug perturbation
Measurement: gene expression by RNA-seq

Dose=10uM, Laduviglusib, Glycogen Synthase Kinase 3 (GSK-3) Inhibitors targeting GSK3A, GSK3B (Novartis, 9956119)

Increased expression (142):
CST1, CST4, CST2, KRTAP19-5, KRTAP2-3, IGFL2, RBP1, KRTAP3-1, RPLP2, MGAT5, NSMF, KRT17, EEF1D, RPL18, BAAT, POU2AF1, PDLIM4, DIRAS2, RPS5, CST5, NKD1, MTCH1, TMEM147, RPL8, TMC8,
CRYBA4, SLC2A3, NRG1, RPS18, ITPKA, LAYN, POLR2F, FOXD1, UQCRC1, BABAM2, ZNF593, MYDGF, CRYBB1, GNG11, CCND2, DUS1L, RPL13A, SLC1A5, RPS11, APRT, WNT6, RNF43, RPL36, SUGCT, IPO4,
MRPL14, ATP6V0B, RACK1, RPS10, UBA52, RPS16, RPS7, BOP1, CUEDC1, RPL3, TESC, RPS15, TNFRSF11B, ATOX1, BMP4, NOP53, CSNK1E, SERINC2, RPS3, DHX37, RPL5, MC5R, RPL12, RPS19BP1, ITM2C,
ARG2, NME1-NME2, HSD17B10, SMOX, EIF3C, SNRPB, GUK1, NBEAL1, IMP4, PHGDH, EIF5AL1, RPL7A, DCBLD2, RPS19, SLC52A2, ZNF598, SOX4, NME1, CTHRC1, VEGFA, MAMDC4, ABHD2, TSC22D1, RPLP1, KCNA1,
NACA, DPYSL3, FAU, COX6B1, SMIM29, NELL2, TAFA5, RPL34, SEC61A1, KRT75, GSTP1, WDR46, MSX1, AXIN2, RPL37A, TUFM, AUP1, MAL2, POLR2E, EEF1A1, TUSC2, HMGA1, RPS14, RPL35, MYO1F,
SEC61B, SNU13, CDH11, PRELID1, MRPL34, OAZ1, MRPL13, SLC16A2, RPL27, HGS, FBL, MRPL41, S100A6, INSIG2, PKIG, SMYD3, ZNF90

Decreased expression (184):
SERPINE1, CLPTM1L, TPM1, CRYAB, CAV1, DHRS2, GPRC5A, RRM2, FDFT1, DEPP1, TXNRD2, CPA4, FSTL1, AMIGO2, BEX2, MT1E, NNMT, TNNT2, DUSP12, LOXL1, MT2A, RNF5, UBALD2, GADD45B, ID1,
FHL2, ACKR3, PINK1, PLAC8, STMN1, AHNAK, CCN2, MAP3K7CL, LOXL4, GLS2, HRNR, DCBLD1, COA3, AXL, CITED2, IGFBP5, RIPOR2, TGM2, TRIP6, C19orf33, HAPLN1, HSPB1, MAGED1, SPARC, UCP2,
TNS3, MN1, CDA, HSPA1A, TIMP3, AP1M2, TUBA4A, EDN2, ANXA8L1, FOXS1, SPSB3, SLC38A2, CAVIN1, CLIC3, SNAPC1, VASN, MSMO1, COL1A1, GABARAP, RAB31, S100A2, PLAUR, PDLIM2, LRRC20, CCL3L1,
ERBIN, ID3, ACTG1, COX5B, MAPK12, RAB15, PXMP4, GLRX, MYEOV, RXRB, MICAL2, WDR45, THY1, UBE2C, RHOC, C12orf57, CXCL14, CYTH3, TNNT1, ANKRD13A, DYNLL1, BEX4, ANXA2, CALM2, NIPAL3,
IL7R, LONP1, SDC4, PSRC1, LMCD1, HSPB2, CLMB, NT5C, CDKN2D, SH3D19, DHCR7, BEST1, AHNAK2, SH3BGRL3, CAMK2N2, PCLO, RAB26, ANO2, TRIM58, STEAP3, MXRA8, WIPI2, HBP1, SPTB, C1orf198,
EXT1, TNFSF9, ABTB1, FBXO25, CDKN2C, PPP3CA, HSPG2, ABI3, INSIG1, PODXL, COQ8A, CADM3, NME3, DAAM2, CHST3, FCGRT, CLDN4, MARVELD1, SMAD6, FTH1, PLAU, KRT80, DTYMK, NDUFAF3, TMEM141,
HAGH, PXDN, DYSF, SUN3, PPARG, CXXC5, TRNP1, KCNH2, MYL6, TOP2A, PBXIP1, SLC6A9, SHOC1, GSG1, CROCC, BIRC7, MOXD1, LACTB, ANXA7, RANBP17, FOLR2, EHD2, ABHD4, SAV1, CKS1B,
F2R, BNC2, RARRES2, LPIN1, PMF1-BGLAP, SREBF2, P3H2, DLC1, KLHDC2

Link: https://pubchem.ncbi.nlm.nih.gov/compound/9956119
